Gene set: BRD-K43192836
Species: Homo sapiens
Database: Harmonizome dataset LINCS L1000 CMAP Chemical Perturbation Consensus Signatures
Set type: small molecule perturbation
Association: gene-small molecule associations by differential expression of gene following small molecule perturbation
Measurement: gene expression by L1000 assay

Increased expression (218):
SMC5, FUBP3, TRDMT1, SOCS5, PUS7L, SHQ1, C9orf40, UBP1, CLASP2, APOBEC3B, VCAM1, FYB1, TOR1AIP1, CHUK, ERCC6L, FZD7, RNASEH2B, TMEM38B, METTL4, APOOL, CLCN5, AP1AR, CLCN4, BLTP3B, KAT2B,
GLOD4, PDE5A, VAPA, PHACTR2, RBL1, PTTG3P, STAC, DHX29, IMPA1, UBR2, ZNF257, STXBP3, CD2AP, CDC7, P4HA1, MFAP3, MAPRE1, P3H2, CDC73, GLS, C1orf54, PPAT, STRAP, CAT, ZMYM4,
ARB2A, SYCP2, NHLRC2, CHST11, UBE2D3, PKN2, SMIM2, MOCS2, BNIP3, CENPI, NACA2, SIKE1, MTHFD2L, CPB1, GCNT2, WDCP, TIMM8A, SGCB, LCP1, SRSF3, PTP4A1, GLMN, SLC25A36, SBNO1, AIMP1,
ISCA1, PRPF38B, ADNP2, FAM114A2, TSPYL4, NSL1, NRAP, TFEC, ADGRL4, SLITRK5, ARHGAP12, ZNF442, CDC27, BTBD1, ARF4, PARK7, ZBED8, IAPP, ATP5F1A, CHFR, TRPC4, LRP6, MBNL1, RAG2, SACS,
DEK, AGO3, SEPTIN7, DEPDC1, BCKDHB, APPL1, CDC40, CEP70, RNF5, KIAA0586, CDK8, TMED7, CARD9, IGFBP7, PRPF18, ETF1, TAS2R9, ELF2, LIN7C, PDSS2, TRMT1L, DLEU1, TRIM23, HMGN4, MYL12B,
GPD1L, WRN, ZNF197, NDUFA5, KCNK3, RSU1, SPACA1, KCTD3, POU4F2, DRC9, CCNE2, BTAF1, HES1, HAUS3, DSCC1, ERI2, PLK4, PIK3C3, BIRC2, ERAP1, COX7A2L, ENPP4, PIGK, MORF4L1, SNX3,
RANBP6, HSD17B11, GLUD1, TGDS, MRPL35, KLF12, TRAT1, UBR7, C1QA, CDKL1, MILR1, MBIP, TEAD1, CXCL13, CXCL9, MOSPD1, ACTR3, FASTKD1, RINT1, DIABLO, CILK1, HLA-DRB6, CNGB1, ARHGEF9, GPN3,
PPIP5K2, TRMT9B, ZMYM6, LDLRAD4, MAN1A2, POU3F4, ZFX, CASD1, HMGN5, MAK16, BBS10, ATP4B, GALNT1, MS4A6A, SPRYD7, SELPLG, CD4, RAB33B, ZNF518A, C1QB, IMPACT, TAF1B, FPGT, RSBN1, TMEM131L,
CSRP2, GOSR1, DHRS7B, APC, PPARGC1A, ACADSB, NAA50, DBF4, SDHAF3, GTF3C4, NUP160, CNN3, CLEC4A, USP32, CXCL11, PRPS1, IGSF6, USP46

Decreased expression (226):
SOX4, SPTBN2, INF2, CACNB3, HSP90B2P, PAFAH1B3, PRKD2, RGCC, KMT2A, ITGB5, CBR1, ADGRG1, UNC93B1, SLC35H1, LAMTOR2, RASSF7, PLCG1, PYGB, SYN1, UNC119, FARP2, BAZ2A, STK25, DTX4, CHODL,
FMR1, NUP210, STX1A, CTSD, AHNAK2, SEMA3C, RPL19, ADAP1, SFTPA2, ARHGEF16, PLXNB1, ITGB4, PCIF1, PICK1, OPHN1, PRPF31, LRPAP1, CLDN3, ZNF446, ENTPD6, CSK, LRRC41, KLF6, NUP62, ADRM1,
CBLC, EPHB4, COL17A1, TINAGL1, H2BC12, AKR1C3, KLK10, SPTLC2, DHX58, RPL29, COG4, ETS2, TMCC1, KDM4B, CUEDC1, CLIP3, SETD5, LY6E, C1orf35, RUFY2, RNF185, SNED1, HDAC11, SCEL, PSMD1,
BDH1, HSF1, SCRIB, CD70, CLUHP3, CNOT3, ABHD11, TMEM8B, GDF10, CEP170B, ARHGDIG, KIAA0040, JAK3, CPSF1, MMP24, CLN6, TPRA1, TOP6BL, SMG9, ZNF816, EPS8L3, SLC3A1, XRCC1, GABPB1, NOP53,
PMEPA1, EVPL, ZMAT4, ISYNA1, CTNNBL1, NOS1AP, MISP, ZNF428, IL22RA1, TMEM74B, FBXW12, PTK2B, PPDPF, NT5E, TSEN34, GSTP1, TJP3, SCD5, SEC62, PPP5C, HNRNPF, GJC2, WT1-AS, CPTP, DBNDD1,
PORCN, MMP14, SFTPC, CAMK1D, KLK8, CELSR1, NCR2, MGLL, PLEKHG3, CDT1, GABRE, SLC6A20, COL7A1, LAMP5, ARID1A, DGAT1, GJA5, GRINA, RPS20, KIF5A, ANKLE2, EMX1, GORASP2, TRPC4AP, PALM,
PELI1, NUDC, ECH1, P2RX5, SFTPB, LIG1, PIGT, HDAC9, GCNT3, RHBDF2, PRKCD, PADI3, MICAL3, LSR, PDYN, TNK2, SLC26A6, LRRC8E, EDN1, SCN3B, EPHB6, RRP1, MXD4, ZNF787, DENND3,
ZNF629, ARHGEF5, RPL10A, PODNL1, TNFRSF13B, PIK3R2, GJB5, BNC2, GDF15, HAUS2, AOC1, LAMA5, SDC1, CIC, CAMK2A, ABCB8, ZMYND8, LRP3, MAP3K9, KLK6, UTY, TCF3, VCP, SLC67A1-AS, GTF2F1,
TMEM94, KIF3B, GPR153, CAMKV, PRR36, TRAPPC6A, MNMIP1, NDUFA3, MPST, ST14, SHC3, CARM1, FUZ, PTHLH, PPP6R1, BSN, PRRC2A, CHMP2A, CABP5, SRPX2, SH3GL3, GRK4, MGAT4B, POLR2E, RGS6,
ATP2B2
